Organism: Homo sapiens
Source: Enrichr library LINCS L1000 Chem Pert
Set type: genes differentially expressed after treatment with a drug or compound
Resource: https://clue.io/

Up-regulated or higher (59):
- AEBP1 (AE binding protein 1)
- AGTR1 (angiotensin II receptor type 1)
- AKR1C1 (aldo-keto reductase family 1 member C1)
- AKR1C2 (aldo-keto reductase family 1 member C2)
- AKR1C3 (aldo-keto reductase family 1 member C3)
- ALOX5 (arachidonate 5-lipoxygenase)
- ASPN (asporin)
- BST2 (bone marrow stromal cell antigen 2)
- BTG2 (BTG anti-proliferation factor 2)
- C3 (complement C3)
- CAPN1 (calpain 1)
- CD24 (CD24 molecule)
- CD99 (CD99 molecule (Xg blood group))
- CDC45 (cell division cycle 45)
- CEACAM5 (CEA cell adhesion molecule 5)
- CFB (complement factor B)
- CLDN3 (claudin 3)
- CLIC5 (CLIC family member 5)
- COCH (cochlin)
- COL10A1 (collagen type X alpha 1 chain)
- CXCR4 (C-X-C motif chemokine receptor 4)
- CYP4B1 (cytochrome P450 family 4 subfamily B member 1)
- FXYD3 (FXYD domain containing ion transport regulator 3)
- GNAS (GNAS complex locus)
- HMGCS2 (3-hydroxy-3-methylglutaryl-CoA synthase 2)
- ICAM2 (intercellular adhesion molecule 2)
- IFI27 (interferon alpha inducible protein 27)
- IFI6 (interferon alpha inducible protein 6)
- IFIT1 (interferon induced protein with tetratricopeptide repeats 1)
- IGHD (immunoglobulin heavy constant delta)
- JUP (junction plakoglobin)
- KRT7 (keratin 7)
- LXN (latexin)
- MAGEA12 (MAGE family member A12)
- MAGEA3 (MAGE family member A3)
- MAGEA6 (MAGE family member A6)
- MMP11 (matrix metallopeptidase 11)
- MTSS1 (MTSS I-BAR domain containing 1)
- MUC1 (mucin 1, cell surface associated)
- MXRA5 (matrix remodeling associated 5)
- MYL9 (myosin light chain 9)
- NEBL (nebulette)
- NID2 (nidogen 2)
- OAS1 (2'-5'-oligoadenylate synthetase 1)
- PAM (peptidylglycine alpha-amidating monooxygenase)
- PCP4 (Purkinje cell protein 4)
- PHYH (phytanoyl-CoA 2-hydroxylase)
- PLAAT3 (phospholipase A and acyltransferase 3)
- PLIN2 (perilipin 2)
- PPL (periplakin)
- PROM1 (prominin 1)
- S100P (S100 calcium binding protein P)
- SCNN1A (sodium channel epithelial 1 subunit alpha)
- SERPINA3 (serpin family A member 3)
- TAC1 (tachykinin precursor 1)
- THBS2 (thrombospondin 2)
- TMC5 (transmembrane channel like 5)
- UCP2 (uncoupling protein 2)
- ZNF91 (zinc finger protein 91)

Down-regulated or lower (25):
- PLAU (plasminogen activator, urokinase)
- PHLDA1 (pleckstrin homology like domain family A member 1)
- PLK1 (polo like kinase 1)
- DUSP6 (dual specificity phosphatase 6)
- TXN (thioredoxin)
- CCND1 (cyclin D1)
- PTN (pleiotrophin)
- IGFBP5 (insulin like growth factor binding protein 5)
- MCL1 (MCL1 apoptosis regulator, BCL2 family member)
- ARL4C (ARF like GTPase 4C)
- CHI3L1 (chitinase 3 like 1)
- GLIPR1 (GLI pathogenesis related 1)
- ACAT2 (acetyl-CoA acetyltransferase 2)
- UCHL1 (ubiquitin C-terminal hydrolase L1)
- FOSL1 (FOS like 1, AP-1 transcription factor subunit)
- BMAL2 (basic helix-loop-helix ARNT like 2)
- PHLDA2 (pleckstrin homology like domain family A member 2)
- TSPAN5 (tetraspanin 5)
- RAMP1 (receptor activity modifying protein 1)
- SERPINE2 (serpin family E member 2)
- CPVL (carboxypeptidase vitellogenic like)
- IER3 (immediate early response 3)
- IGFBP4 (insulin like growth factor binding protein 4)
- SDC2 (syndecan 2)
- FST (follistatin)

Gene set: LJP006 HCC515 24H-selumetinib-0.37
